Prestwick-1103-3540
Homo sapiens, Harmonizome dataset CMAP Signatures of Differentially Expressed Genes for Small Molecules

Set type: small molecule perturbation
Association: gene-small molecule associations by differential expression of gene following small molecule perturbation
Measurement: gene expression by microarray

Increased expression (99):
ZNF286A LONRF3 LIG3 OASL HDAC6 BMP6 GNG4 CAVIN1 CYP3A5 ATP2A3 LEPR EXTL3 CDH2 TSHR GPT GRM8 ALDOB PLXNC1 BRF1 IFT27 CRTC1 LLPH SIRPA GPR137 RPS3A
DBT MNMIP1 RGS12 TRIM14 PAK4 CSF1R PDPN RIN1 ADGRA2 AKT3 CDC25C KCTD17 OCA2 GOSR2 OR7A17 DPP4 S100A11 PMS2P2 PPP3R1 ENTPD4 GK3 STK17B MST1 WNT10B STK11
HYAL1 CD82 DEPDC5 ARG1 INHBA KIR2DL1 NDRG2 PAK6 TUBBP5 SOX15 DGKI MFGE8 EXPH5 CTAGE1 SIRT5 A2M KRT6B HMOX1 PRTN3 GLP1R FZR1 IKBKB OR2B6 FADS2 APBB2
ACTL8 FCAR R3HDM1 DST PLK3 SIPA1 NPR1 SH3BP2 ARHGAP35 ING2 PENK NCKIPSD CILP SETD1A RPL10 ICOS FER1L4 IL1B OPRPN NIPAL2 BCL11A TNFRSF25 FAM184A RND1

Decreased expression (98):
ABHD4, ABL2, ABLIM3, ADM, AFAP1, AFF4, ANKRD10, APOBEC2, APOLD1, ARID3B, ARMCX4, ATAD5, ATP6V0A4, BANK1, C22orf46P, C8ORF60, CBX8, CCP110, CENPT, COX6A2, CRY2, CXADR, CXCR2, CYP2R1, DPY19L1P1,
DYRK3, ELOVL4, EMSY, EN2, ERCC4, ERN2, EXO5, F3, FABP6, FBXO46, FRK, GADD45G, GAMT, GCNT1, GNAT2, GRIP2, H2AC15, HLA-DMA, HOXC4, KIF13A, KMT5A, LARP6, LMO2, LSM14B, LZTS3,
MANBA, MAP4K2, MEFV, MFAP2, MICAL1, MINDY3, NCALD, NDE1, NDUFAF7, NECTIN3, NOD1, OPA3, PCF11, PDE8B, QPCTL, RAPGEFL1, REM1, RIPK1, RNF126P1, RNF43, RRAGB, RUSC2, SAYSD1, SCRN3, SEMA6D,
SLC20A2, SLC47A1, SLC68A1, SMIM14, SNAPC2, SOX12, SP1, SPACA9, TCP10L3, TENT5C, TFAP4, THBS3, TOPORS, TRAIP, TUBB7P, USP19, USP27X, WDR91, ZNF16, ZNF254, ZNF33B, ZNF639, ZSCAN26
